CPC010 VCAP 24H-raltitrexed-10.0
Homo sapiens, Enrichr library LINCS L1000 Chem Pert

Set type: genes differentially expressed after treatment with a drug or compound
Resource: https://clue.io/

Up-regulated or higher (19):
- TGFBR2 (transforming growth factor beta receptor 2)
- CD47 (CD47 molecule)
- CACNG4 (calcium voltage-gated channel auxiliary subunit gamma 4)
- CD81 (CD81 molecule)
- ATXN2L (ataxin 2 like)
- CASKIN2 (CASK interacting protein 2)
- CORO1A (coronin 1A)
- PAFAH1B3 (platelet activating factor acetylhydrolase 1b catalytic subunit 3)
- CLN3 (CLN3 lysosomal/endosomal transmembrane protein, battenin)
- IER3IP1 (immediate early response 3 interacting protein 1)
- GGCX (gamma-glutamyl carboxylase)
- NOP14-AS1 (NOP14 antisense RNA 1)
- ERBB2 (erb-b2 receptor tyrosine kinase 2)
- EP300 (EP300 lysine acetyltransferase)
- RADX (RPA1 related single stranded DNA binding protein, X-linked)
- GABRG2 (gamma-aminobutyric acid type A receptor subunit gamma2)
- BFSP2 (beaded filament structural protein 2)
- CNPPD1 (cyclin Pas1/PHO80 domain containing 1)
- CD24 (CD24 molecule)

Down-regulated or lower (14):
ABHD2, ACSM1, AMZ2, BAD, BAZ2A, CALML5, CCKBR, HROB, NR0B1, NR0B2, OXCT1, RPN1, SMNDC1, UBE2L6
